Organism: Homo sapiens
Source: Harmonizome dataset LINCS L1000 CMAP Chemical Perturbation Consensus Signatures
Set type: small molecule perturbation
Association: gene-small molecule associations by differential expression of gene following small molecule perturbation
Measurement: gene expression by L1000 assay

Increased expression (293):
PGAP3, IQCH, ZNF695, RBM6, HNRNPA1, PIGG, NMBR, TBX3, ZSCAN32, HARS2, FZD10, DCAF1, GSTK1, DDX23, NSUN7, KLRK1, TNPO3, ABI3BP, PRDM4, XCR1, NFS1, BMS1, VCPIP1, FSCN1, DHX8,
ARHGAP25, CENPC, SLTM, ZNF84, ERCC5, DNAI4, FRK, ICMT, TMEM39B, VPS50, CYP2B6, SCN11A, COPZ1, ZNF767P, BRD8, ZCCHC8, KLHL22, PPWD1, ZNF75D, NMT1, ACSM3, TTC17, FAM204A, GOLGA6A, IFNA16,
COBL, EZH1, DHX16, TFCP2, TUBB1, ESR1, RIPK1, CFAP43, POLR1HASP, CTAGE1, CAPN6, PARP12, PHIP, ZNF157, CD247, BBS9, CCL5, SLC35B1, ZNF10, BTRC, GALNT11, ZNF480, OR1E1, BTN3A3, TMBIM6,
PRKAB1, PPEF2, GNAT3, NPVF, TTC21B, ING4, CCDC25, GZMA, TLR3, BRD2, ZKSCAN8, BCL2L13, KERA, KLRD1, SETD2, EXOSC10, FASLG, TXNRD3, MTO1, ITK, BTG2-DT, TRIM68, ZSCAN18, BTD, BRS3,
INTS9, MANEA, TAPBPL, TSC22D1, OR2B6, SIGLEC6, WAPL, DIAPH3, POLR2C, TAP2, ZBTB33, BCAN, SEC14L5, UBE2L3, TMEM41B, ZBTB14, NEB, HNRNPA3P1, LRCH3, SF3A3, TAS2R8, CPEB3, CD63, GLCE, GOLGA1,
USP53, KLRB1, ZNF174, NASP, NIBAN1, RBM28, PNISR, RET, CTCF, ZNF34, ZC3HAV1, UBA7, CENPI, RAB9BP1, CHMP7, CHAD, HGSNAT, ARHGAP19, SLC25A38, PAFAH2, PRSS16, ERLIN1, DYNC1LI2, KLRF1, GLYR1,
LGSN, CNOT1, ADAMTS9, TIAM2, ECHDC2, IDO1, ERCC3, IFT74, QTRT2, MMP26, TAS2R16, CALCB, CDK13, ADD3, KRTAP4-7, LAX1, DPF2, MS4A2, EPPIN, CDC23, OR7E24, HBZ, CFAP68, TBC1D30, GZMK,
REPS2, STAG1, VPS35L, ECI1, SEMA4C, CNOT2, C2orf42, SECISBP2, MCF2L2, USP47, CSTF2T, TAF5, RPAP3, CD2, THAP9-AS1, DNAJC7, RAB3GAP1, KIF20B, PPBP, ACAD8, RBM5, ARHGEF7, LRP2BP, PPP4R2, LGR5,
METTL4, GP6, NEMP1, ADGRV1, GON4L, NLGN4Y, APTX, BPESC1, NELFA, ANAPC5, TRAPPC3, GAS6, MAP3K7, TBXT, NAP1L2, FAM149B1, MYCT1, KIR2DL4, FBXL7, ZNF264, ABCC10, ZNF140, DPM3, KLHDC10, EIF1,
BTN2A2, PBX1, IL11RA, TNP2, TTC23, BTN3A2, MEOX1, SAMM50, PSMD3, HLA-DRB6, ALDH1A2, KIFBP, MC3R, NALF2, NUDCD3, ZBTB6, ZCCHC4, MINPP1, STC1, KLC1, ATG4A, FAM193A, TRPA1, ADGB, SDF2L1,
TARP, TMEM144, BTN3A1, ERCC6L, CYP7A1, ADGRG6, FASTK, TIMELESS, IFNA5, PIK3R4, PLEKHA8P1, TMX2, TNKS, TTC28, WBP11, ZMYM1, EEF1A1, BTG4, AQR, COPS7A, TMEM254, IL6, HHIPL2, FKBP2, NME3,
TBC1D12, NAXD, SPSB3, ARMH3, SALL1, NR1H3, CHIA, ZW10, H3-4, ACTR8, HERC4, RBM10, H1-10, AP3S2, STX18, ZNF492, TAS2R14, PTGDR

Decreased expression (224):
LZTS3, ENTPD6, GSTM1, GFUS, GSTM2, PYY2, MYBL2, DBNDD1, PSMG1, LDHA, PLK3, NOP14-AS1, CACNB4, SLC12A5, ALS2CL, GIPC1, SLC25A32, TPM4, MAPKAPK3, OR10H1, NPY, AHCY, DSTN, PYGB, SASH3,
TRIP10, HNF4A, PRELID3B, PLPPR2, HTR5A, SNRPB2, SGCE, CACNB1, ALPP, MYBPC3, KIF1C, UBE2NL, LOX, FSTL3, TERT, HR, PAK6, GET3, CEBPA, ZBTB7B, LILRB1, LOXL1, THBS1, ATP2B2, CAMK2A,
ACTL6B, GAP43, CEPT1, SCN2A, COL10A1, SCN3B, TOP6BL, VAPB, B3GNT3, EPB41L4B, ACTA2, SUGCT, VASP, MAPT, ACVR2A, COX5A, EXD3, HOXA6, ZC2HC1A, CSNK2A1, SPIDR, SBF1, ZBTB32, RNF19A, KLK15,
UBR5, DTX2, IBSP, LILRB3, ARMC6, CORO1C, LAPTM5, AZIN1, N4BP3, EFNA3, PER1, NXT1, NEUROD6, DCAF4, IER3, ITGB4, TPM2, STAG3, NTSR1, BET1L, NR6A1, APOC2, NTAQ1, KCNQ1DN, DHPS,
ADSS2, SMG5, PACS1, GPC1, PELP1, UBE2E1, GET1, MYT1L, ADH1B, BZW2, RFX2, NT5C3A, AKAP11, SNCB, DNAJA2, CSDC2, HS6ST1, ALDH7A1, PLIN1, EBI3, SNAI1, CLDN9, RAB3D, VAX2, CRCP,
SLC22A8, PLAAT3, SH3GL1, HOXC8, SPTBN2, SDC2, SIPA1L3, R3HDM4, PDGFB, JAG1, SH3BP2, PCIF1, PRB1, AKAP1, ETFA, IFNGR2, HNRNPL, AP3S1, SPSB1, NHLH2, SLC35C1, PIN1P1, DZANK1, FBXO41, HTR1E,
ABCA4, SNRPB, CTTN, FUT3, GRIK5, H2AZ2, TFF2, PHF7, FEV, DDA1, NCS1, SPPL2B, ZNF669, THBS2, PML, GATA4, NFKBIB, ARID5A, POU3F2, PDLIM7, BORCS8, PRMT2IP, LMTK2, FANCA, RAD51D,
FAAP24, ORAI2, MIR124-1HG, HPCAL4, HP, SBNO2, HDHD3, RPS6KA4, SCMH1, DENND6B, PSMF1, RIMS3, MYL12B, RAP1A, UAP1L1, SLCO4A1, PPP1R14B, USF2, LIN7A, TRIB1, SLC7A6, HMHB1, EPS8L2, DUSP9, REEP5,
SLC66A1, MSI1, FNDC4, PKD2L1, HKDC1, ELAC1, SAMD4B, SH3GLB2, TMPRSS2, FKBP5, COL8A1, GRINA, GLP1R, PAFAH1B3, SLC19A3, GNAO1, RUSC2, AGPAT3, RRAGD, SPP1, NPPA, CDS2, HES2, BOP1

Set: BRD-K28165728
